ZNF224
Homo sapiens, CM4AI KOLF21J CRISPRi Gene Perturbation Atlas, Harmonizome

Up-regulated genes (233):
CRYGA, MAP3K14, CCDC116, BSX, ARL14EPL, PAX3, SLC25A41, ADNP, NR4A3, WNT16, PLN, DUXB, OCSTAMP, MFSD12, C6orf118, PRDM12, PRRC2A, TESC, FBXO39, RASGRP3, ARHGAP1, ZC3H11D, LYRM4, CHRNA6, KMO,
SDR16C5, MELTF, CDKL4, GORAB, CRH, TAS2R46, FBXO47, OR2A25, FSHR, AJM1, CCDC152, RSPH10B, SLC4A7, PAFAH1B3, SCGN, CLPTM1, TGM2, PPP1R3D, FOSB, KIAA2012, FGFBP1, MRLN, ERVW-1, CHIT1, GNGT1,
STK11, ERCC8, SEMA3A, C10orf53, RBL1, LAMA5, ALOX15, CSNK2A3, TEX264, KCNH3, LCA5L, S100B, DOCK7, BAHCC1, C16orf54, RAB2B, GC, SPNS2, CD34, LRRC74B, DNAAF8, UBA7, MAJIN, NOTCH2NLB, TMEM215,
HDGFL3, RPEL1, C11orf91, ERFL, PCDHB11, SPINK9, NOTUM, COX6A2, DGKE, ARSL, ERCC3, DMRTB1, AMPH, TTI2, IFNE, WDR93, SEPTIN12, PBOV1, SLC26A7, SLC22A16, DEFB124, RABL2A, ID3, PRODH, MEF2D,
LMX1B, FGF9, SERPIND1, GAPT, GPR12, FMN2, SUFU, PCDHA7, ZNF703, TEX19, MYH6, SPACA4, OOSP1, OXSR1, FAM199X, MS4A6E, SUPT3H, MLC1, DKK1, LYN, LRRIQ4, IQCF1, CMTM2, FCMR, DIO3,
ZFP37, CRYGN, CASP4, GORASP2, PSMG2, KCTD13, TMOD4, SLC38A6, NOBOX, GATA3, ACRV1, HEATR9, EMSY, STOML3, ZNF575, REV1, SMIM5, MARCKS, C5AR2, ADAT3, UBA6, RGPD3, LRFN2, SMLR1, SCNN1G,
ABCB11, ENOX1, ISL2, SUN3, UPK3A, S100A5, NRN1, ZDHHC16, FAM167B, TRMO, OR2L8, LOC107986837, OMG, DMBT1, OR2A12, ABCC3, SPRYD4, ADGRG3, RHOH, PHTF1, CD6, KCNB2, VPREB3, ETNPPL, MAP3K19,
IRX5, ENO2, KLRF1, CTDSPL2, OSBPL6, MAPK15, TIGD3, PROKR1, SPMIP8, CD160, TPX2, C22orf31, POMT2, MROH5, ROPN1, C11orf42, SPOP, DDC, GATA6, SLCO1C1, RAPGEF1, TEX101, ABCB4, GP2, KPNA4,
FKTN, CTSE, PRSS55, DNAJC14, TXNDC2, FRG2C, UCP1, CALHM5, HAS1, ANGPTL3, AMTN, TMEM71, OR6J1, OC90, SOX18, EPGN, FAM81B, SLC37A2, DYNAP, MTF2, FAM3D, TMPRSS13, CLEC4A, C3orf80, MTPAP,
KCNK16, ZNF436, CTXN2, HIGD1B, OPRM1, KCNA5, NT5C1B, SLC35G2
